Gene list: CPC016 A549 6H-mevastatin-10.0
Species: Homo sapiens
Database: Enrichr library LINCS L1000 Chem Pert
Set type: genes differentially expressed after treatment with a drug or compound
Resource: https://clue.io/

Up-regulated or higher (113):
AAGAB ABHD6 ACD ACTB ADGRG1 ADRA1A AGPAT5 AICDA AKAP13 ARF6 ARHGAP33 ARHGAP35 ARID4B ARL6IP1 ASB4 ATP6V0A1 B4GALT4 BRD3OS CALY CCDC30 CCDC86 CCKBR CCL2 CCND2 CDC14A
CDH3 CTSL DBP DNAJC6 DTL DTNA DUSP6 EN1 ETF1 GABBR2 GABPB1 GPATCH8 HAVCR1 HES1 HMGA2 HSPB3 HTR5A HUNK HUS1 IDH3B IGF1R IGFALS IGHM IGHMBP2 IGKC
IL16 INO80B INTS9 ITFG2 ITGA2B ITGA4 ITGB1BP1 ITGB5 JPT2 KBTBD11 KCNK5 KCNMA1 KIF17 KIF18B KNG1 KRIT1 LOC100499177 LOC145678 LRPAP1 LSM14A MARS1 MLEC MYCBP2 NPHP4 NPR1
NPRL3 NR0B1 NR0B2 NRXN2 OAS1 OGT OSBPL7 PATJ PGAM1 PHKA1 PNP POU3F2 PPFIBP2 PPIA PPP1CA PRKCI PRPF18 PSORS1C2 PTGDR PYGL RAB3GAP1 RAMP2 RASGRP2 RTN3 SOS2
TAF9B TALDO1 TANC2 TAOK2 TBC1D1 TCEAL4 TM4SF1 TOX4 USP15 VIPAS39 WASHC3 ZNF329 ZXDC

Down-regulated or lower (79):
ABCC3, ABCC6, ABCC8, ABLIM1, ADGRB1, ADGRE5, ADPRH, ADSS2, AGBL2, AKR1C1, AMT, AMZ2, AP3S2, AQP1, ARHGAP25, ARID5B, ARMH3, ASAP3, ASGR2, ASMT, ATP6V0A2, ATXN7L1, B4GALT3, BAHD1, BATF,
BCAT2, BIN1, CACNG4, CCDC33, CCDC81, CCDC92, CCNF, CD24, CD3E, CD55, CD7, CDKN1C, CEP135, CEP83, CHKA, CIB2, CNOT6, CNTNAP1, COL18A1, COMT, CPNE3, CPNE6, CRYZL1, CSTF1, CTNND1,
DEPDC5, DHRS2, DNAH17, DPY19L2P2, DSG2, EBP, EDNRB, EHD1, EIF1AX, ESRRA, FAM163A, FDFT1, FPGS, FXR1, GABRA4, GAPDH, GDI2, GNAT1, GOLPH3L, GRIN2C, HADHA, IKBKE, IL1R1, MYBL2, RAB11FIP2,
RAB27A, TBP, TNFRSF4, XBP1
